Organism: Homo sapiens
Source: Harmonizome dataset LINCS L1000 CMAP Chemical Perturbation Consensus Signatures
Set type: small molecule perturbation
Association: gene-small molecule associations by differential expression of gene following small molecule perturbation
Measurement: gene expression by L1000 assay

Increased expression (46):
- NSDHL (NAD(P) dependent 3-beta-hydroxysteroid dehydrogenase NSDHL)
- TLR4 (toll like receptor 4)
- FDPS (farnesyl diphosphate synthase)
- HSD17B7 (hydroxysteroid 17-beta dehydrogenase 7)
- MNAT1 (MNAT1 component of CDK activating kinase)
- KIF14 (kinesin family member 14)
- ASB9 (ankyrin repeat and SOCS box containing 9)
- CYP7A1 (cytochrome P450 family 7 subfamily A member 1)
- INSIG1 (insulin induced gene 1)
- HMGCS1 (3-hydroxy-3-methylglutaryl-CoA synthase 1)
- KYAT1 (kynurenine aminotransferase 1)
- FDFT1 (farnesyl-diphosphate farnesyltransferase 1)
- FADS1 (fatty acid desaturase 1)
- ETS2 (ETS proto-oncogene 2, transcription factor)
- PLA2G7 (phospholipase A2 group VII)
- COL4A5 (collagen type IV alpha 5 chain)
- COL4A6 (collagen type IV alpha 6 chain)
- RPA4 (replication protein A4)
- ADRA1B (adrenoceptor alpha 1B)
- CTSH (cathepsin H)
- GLB1 (galactosidase beta 1)
- SMAD9 (SMAD family member 9)
- RAPSN (receptor associated protein of the synapse)
- TSPAN8 (tetraspanin 8)
- WDHD1 (WD repeat and HMG-box DNA binding protein 1)
- CCL15 (C-C motif chemokine ligand 15)
- CYP51A1 (cytochrome P450 family 51 subfamily A member 1)
- LDLR (low density lipoprotein receptor)
- CDH12 (cadherin 12)
- DUOX1 (dual oxidase 1)
- SCD (stearoyl-CoA desaturase)
- SQLE (squalene epoxidase)
- STARD8 (StAR related lipid transfer domain containing 8)
- CSRP1 (cysteine and glycine rich protein 1)
- LRRC8E (leucine rich repeat containing 8 VRAC subunit E)
- PALLD (palladin, cytoskeletal associated protein)
- IDI1 (isopentenyl-diphosphate delta isomerase 1)
- EIF2B2 (eukaryotic translation initiation factor 2B subunit beta)
- MSMO1 (methylsterol monooxygenase 1)
- KCNN2 (potassium calcium-activated channel subfamily N member 2)
- SCP2 (sterol carrier protein 2)
- FERMT1 (FERM domain containing kindlin 1)
- TOX3 (TOX high mobility group box family member 3)
- LSS (lanosterol synthase)
- DDC (dopa decarboxylase)
- WNT2 (Wnt family member 2)

Decreased expression (42):
- GNAS (GNAS complex locus)
- SLC22A17 (solute carrier family 22 member 17)
- RABL3 (RAB, member of RAS oncogene family like 3)
- CRISP1 (cysteine rich secretory protein 1)
- INPP5B (inositol polyphosphate-5-phosphatase B)
- NRCAM (neuronal cell adhesion molecule)
- PPP2R3A (protein phosphatase 2 regulatory subunit B''alpha)
- UCHL1 (ubiquitin C-terminal hydrolase L1)
- LOC283683 (uncharacterized LOC283683)
- SYCP2 (synaptonemal complex protein 2)
- ADORA1 (adenosine A1 receptor)
- FHIT (fragile histidine triad diadenosine triphosphatase)
- CHMP2A (charged multivesicular body protein 2A)
- CASP2 (caspase 2)
- ST8SIA5 (ST8 alpha-N-acetyl-neuraminide alpha-2,8-sialyltransferase 5)
- GATA1 (GATA binding protein 1)
- HLA-A (major histocompatibility complex, class I, A)
- TSPAN5 (tetraspanin 5)
- ZNF529 (zinc finger protein 529)
- TPT1 (tumor protein, translationally-controlled 1)
- ZNF329 (zinc finger protein 329)
- SLC4A4 (solute carrier family 4 member 4)
- ZNF83 (zinc finger protein 83)
- TTC39A (tetratricopeptide repeat domain 39A)
- KISS1 (KiSS-1 metastasis suppressor)
- ZNF835 (zinc finger protein 835)
- GUCA2A (guanylate cyclase activator 2A)
- MEOX2 (mesenchyme homeobox 2)
- CCNE1 (cyclin E1)
- HNRNPL (heterogeneous nuclear ribonucleoprotein L)
- NACA (nascent polypeptide associated complex subunit alpha)
- CHI3L1 (chitinase 3 like 1)
- PLBD1 (phospholipase B domain containing 1)
- AQP6 (aquaporin 6)
- MYO16 (myosin XVI)
- TUBA1B (tubulin alpha 1b)
- CNNM4 (cyclin and CBS domain divalent metal cation transport mediator 4)
- CAND2 (cullin associated and neddylation dissociated 2 (putative))
- NDUFV2 (NADH:ubiquinone oxidoreductase core subunit V2)
- DHDDS (dehydrodolichyl diphosphate synthase subunit)
- BEX4 (brain expressed X-linked 4)
- FMO2 (flavin containing dimethylaniline monoxygenase 2)

Gene list: BRD-K71493061
